# Sulfisoxazole_NCI-H1792

Organism: Homo sapiens
Source: Harmonizome dataset Tahoe Therapeutics Tahoe 100M Perturbation Atlas
Set type: drug perturbation
Association: gene-drug perturbation associations by differential expression of gene following drug perturbation
Measurement: gene expression by RNA-seq

Sulfisoxazole perturbation in NCI-H1792 cell line (Tahoe Therapeutics)

Increased expression (100):
AKAP12, ABTB2, SIPA1L1, NAV2, ARHGAP5, HIVEP2, LHFPL2, LOX, MAP4K4, BASP1, ANGPTL4, GRB10, PPFIBP1, SMAD3, EXT1, MYC, DOCK5, TGM2, PITPNC1, MYO10, NTN4, DCBLD2, WWTR1, NHS, HIPK2,
ITGA2, RPL4, PMEPA1, CD44, MYH9, VMP1, PALM2AKAP2, STK38L, RPS12, KSR1, LOXL2, PPP1R15A, PLOD2, RFFL, SEPTIN9, MACF1, RPS6, ALCAM, GAREM1, TFPI, DST, ZBTB38, RHCG, RBM39, RPS17,
OPTN, FLNB, SQSTM1, EEF2, CAPRIN2, LAMC1, NCOR2, SRRM2, WLS, GYS1, FTH1, ENO1, SHB, ECE1, BNIP3, MAST4, RARB, IRAK2, GALNT1, MLPH, MMAB, EPS8, GFPT2, BACE2, HNRNPA1,
ATP2B1, JUN, BIRC3, CCSER1, TOP6BL, PALLD, RPS18, SLC4A7, ADAMTS14, GBE1, USP53, SYNE2, PLEC, ETS1, ELL2, ZNF638, ITPRID2, FBXO32, SLIT2, NR3C1, NEDD4L, RPL5, INTS6, AMPD3, TGFB2

Decreased expression (100):
PDE4D, GAPDH, NAMPT, FN1, CDH13, SDK1, CXCL8, DPYD, KDM2A, HSPA5, RAB1A, TMSB10, GPC6, STAT1, LMAN1, PCBP2, USP34, NRG1, PDIA3, P4HB, AGAP1, OSMR, NCOA7, MRPS6, RICTOR,
POTEF, TFPI2, TAS2R14, MSRB3, PNPT1, CSGALNACT1, PSD3, NPC1, APBB2, ADAMTS6, EDIL3, HSP90B1, UBR5, RABGEF1, TMEM263, TMEM165, MECOM, HMGA1, RBMS3, FUT8, HMGA2, ITPR1, PARD3, CCDC91, BCAT1,
SERPINE1, TRPS1, NAV3, PTGS2, RBPJ, ANK3, ATG7, MX2, FTL, DDX60L, ZBTB20, MTSS1, NDRG1, ZNF804A, MAP3K2, LDHA, PCNX1, VRK2, HIF1A, SBF2, LRMDA, ABCA6, COL12A1, STC1, WDR45B,
CDK14, MBD5, ZMYND8, CNOT2, RAD51B, TPT1, DIAPH2, PAPPA, TBC1D22A, NF1, DDIT3, CFAP20DC, MORF4L2, CACNA2D1, UBC, OXR1, IER3, BTG1, CYP1B1, CDCP1, CCNI, PHLDA1, FBN1, KDM3A, IQGAP1
